fasudil-343
Homo sapiens, Harmonizome dataset CMAP Signatures of Differentially Expressed Genes for Small Molecules

Set type: small molecule perturbation
Association: gene-small molecule associations by differential expression of gene following small molecule perturbation
Measurement: gene expression by microarray

Increased expression (99):
- CCDC7 (coiled-coil domain containing 7)
- GRPR (gastrin releasing peptide receptor)
- MTCP1 (mature T cell proliferation 1)
- JADE3 (jade family PHD finger 3)
- PPM1B (protein phosphatase, Mg2+/Mn2+ dependent 1B)
- PEX11A (peroxisomal biogenesis factor 11 alpha)
- RHOBTB3 (Rho related BTB domain containing 3)
- CASP1 (caspase 1)
- KBTBD4 (kelch repeat and BTB domain containing 4)
- TNFRSF21 (TNF receptor superfamily member 21)
- CD5 (CD5 molecule)
- HEG1 (heart development protein with EGF like domains 1)
- FAM153A (family with sequence similarity 153 member A)
- TRIM2 (tripartite motif containing 2)
- UBE4B (ubiquitination factor E4B)
- SEC23B (SEC23 homolog B, COPII component)
- MYL4 (myosin light chain 4)
- IL1B (interleukin 1 beta)
- CHRM4 (cholinergic receptor muscarinic 4)
- GABBR1 (gamma-aminobutyric acid type B receptor subunit 1)
- RRP12 (ribosomal RNA processing 12 homolog)
- SH3BP2 (SH3 domain binding protein 2)
- ALDH3B2 (aldehyde dehydrogenase 3 family member B2)
- NR4A1 (nuclear receptor subfamily 4 group A member 1)
- IL6ST (interleukin 6 cytokine family signal transducer)
- SERPINI2 (serpin family I member 2)
- TRBC1 (T cell receptor beta constant 1)
- BATF3 (basic leucine zipper ATF-like transcription factor 3)
- OR10H3 (olfactory receptor family 10 subfamily H member 3)
- PDHA2 (pyruvate dehydrogenase E1 subunit alpha 2)
- WDR18 (WD repeat domain 18)
- SETD4 (SET domain containing 4)
- NACA (nascent polypeptide associated complex subunit alpha)
- ELMO2 (engulfment and cell motility 2)
- PDPR (pyruvate dehydrogenase phosphatase regulatory subunit)
- JOSD1 (Josephin domain containing 1)
- MTRR (5-methyltetrahydrofolate-homocysteine methyltransferase reductase)
- GRIK5 (glutamate ionotropic receptor kainate type subunit 5)
- ZNF154 (zinc finger protein 154)
- DBR1 (debranching RNA lariats 1)
- ARHGEF10L (Rho guanine nucleotide exchange factor 10 like)
- BRINP3 (BMP/retinoic acid inducible neural specific 3)
- MAGEA5P (MAGE family member A5, pseudogene)
- SCD5 (stearoyl-CoA desaturase 5)
- WWTR1 (WW domain containing transcription regulator 1)
- CPNE7 (copine 7)
- SNRPN (small nuclear ribonucleoprotein polypeptide N)
- RPS2 (ribosomal protein S2)
- OR7E156P (olfactory receptor family 7 subfamily E member 156 pseudogene)
- TFAP4 (transcription factor AP-4)
- GUF1 (GTP binding elongation factor GUF1)
- MYL10 (myosin light chain 10)
- BAIAP2 (BAR/IMD domain containing adaptor protein 2)
- PSMD11 (proteasome 26S subunit, non-ATPase 11)
- S100A3 (S100 calcium binding protein A3)
- FUT2 (fucosyltransferase 2 (H blood group))
- KMT2A (lysine methyltransferase 2A)
- CDC42BPA (CDC42 binding protein kinase alpha)
- BRIP1 (BRCA1 interacting DNA helicase 1)
- SPTLC2 (serine palmitoyltransferase long chain base subunit 2)
- PPIL2 (peptidylprolyl isomerase like 2)
- CORO2A (coronin 2A)
- TOLLIP (toll interacting protein)
- GLMN (glomulin)
- TRAFD1 (TRAF-type zinc finger domain containing 1)
- LUZP4 (leucine zipper protein 4)
- ORAI2 (ORAI calcium release-activated calcium modulator 2)
- HINFP (histone H4 transcription factor)
- SEC63 (SEC63 protein translocation regulator)
- NAP1L1 (nucleosome assembly protein 1 like 1)
- ELAVL4 (ELAV like RNA binding protein 4)
- TRIP11 (thyroid hormone receptor interactor 11)
- NUP188 (nucleoporin 188)
- CNP (2',3'-cyclic nucleotide 3' phosphodiesterase)
- NOVA1 (NOVA alternative splicing regulator 1)
- GAS7 (growth arrest specific 7)
- FGFR1 (fibroblast growth factor receptor 1)
- HUS1 (HUS1 checkpoint clamp component)
- SOD2 (superoxide dismutase 2)
- CIDEB (cell death inducing DFFA like effector b)
- CSGALNACT2 (chondroitin sulfate N-acetylgalactosaminyltransferase 2)
- LINC00216 (long independently transcribed non-coding RNA 216)
- SPEG (striated muscle enriched protein kinase)
- CSTF1 (cleavage stimulation factor subunit 1)
- BCLAF1 (BCL2 associated transcription factor 1)
- ERCC4 (ERCC excision repair 4, endonuclease catalytic subunit)
- HEXA (hexosaminidase subunit alpha)
- CLDN15 (claudin 15)
- QSER1 (glutamine and serine rich 1)
- ABRAXAS2 (abraxas 2, BRISC complex subunit)
- TOB2 (transducer of ERBB2, 2)
- CUL4B (cullin 4B)
- RUSF1 (RUS family member 1)
- IL15RA (interleukin 15 receptor subunit alpha)
- ANKRD40 (ankyrin repeat domain 40)
- MEFV (MEFV innate immunity regulator, pyrin)
- SON (SON DNA and RNA binding protein)
- HTR1B (5-hydroxytryptamine receptor 1B)
- TYR (tyrosinase)

Decreased expression (99):
SURF2, SCN5A, FOXC1, TRPV1, SLC66A3, MACO1, AXIN1, RASL12, BTBD2, SMPD2, C19orf73, NR0B2, WNT3, TTR, KLF11, PCOTH, CD2, TCIRG1, MECR, CCNP, TNF, ZNF701, CCZ1B, EGFL7, PRY,
PLCD1, CBX7, GMIP, SLC8B1, CLEC4E, TMEM176A, KRI1, ADGRE1, VEGFB, XYLT2, FAM171A1, EN2, TCEA2, NUPR1, NRSN2, KLF15, LRRC61, PCDHB6, TEDC2, NEUROD6, PFKFB1, MIP, CHRNA2, SULT4A1, CHAC1,
RBPJL, VIPR1, C2CD2, PGGT1B, NDST2, TCTN1, MFSD12, S100A9, TUT7, GAB2, KIR2DS1, PRKRIP1, TGFBI, SLC13A4, LRRC49, SMA4, OR12D2, CNTN1, MEPE, TRPM2, KLHL26, ECM1, SLC10A1, MAD1L1, CBX8,
TMEM53, ZIC1, MYOC, CAMKMT, RNF186, WDR13, SNTA1, HSD17B3, IFNA4, NOX5, ZFP36, LMTK1, TBXT, KREMEN2, EVPL, ERO1A, DYSF, ADAM30, DGCR11, F2, MMACHC, CRYGB, STAC, NDRG4
